Set: LJP006 SKBR3 3H-withaferin-a-3.33
Species: Homo sapiens
Database: Enrichr library LINCS L1000 Chem Pert
Set type: genes differentially expressed after treatment with a drug or compound
Resource: https://clue.io/

Up-regulated or higher (89):
- ZFP36 (ZFP36 zinc finger CCCH-type)
- SLC7A7 (solute carrier family 7 member 7)
- RAMP1 (receptor activity modifying protein 1)
- DUSP2 (dual specificity phosphatase 2)
- PSAT1 (phosphoserine aminotransferase 1)
- CHAC1 (ChaC glutathione specific gamma-glutamylcyclotransferase 1)
- FABP5 (fatty acid binding protein 5)
- ARID5B (AT-rich interaction domain 5B)
- HSPA1A (heat shock protein family A (Hsp70) member 1A)
- HMOX1 (heme oxygenase 1)
- HMGCS1 (3-hydroxy-3-methylglutaryl-CoA synthase 1)
- HSPH1 (heat shock protein family H (Hsp110) member 1)
- PCDH9 (protocadherin 9)
- RPS4Y1 (ribosomal protein S4 Y-linked 1)
- KLF6 (KLF transcription factor 6)
- CHMP1B (charged multivesicular body protein 1B)
- ASNS (asparagine synthetase (glutamine-hydrolyzing))
- SLC2A3 (solute carrier family 2 member 3)
- STC2 (stanniocalcin 2)
- JUNB (JunB proto-oncogene, AP-1 transcription factor subunit)
- HSPB1 (heat shock protein family B (small) member 1)
- TLCD3A (TLC domain containing 3A)
- DDIT3 (DNA damage inducible transcript 3)
- PPP1R15A (protein phosphatase 1 regulatory subunit 15A)
- ARL4A (ARF like GTPase 4A)
- IER2 (immediate early response 2)
- FOS (Fos proto-oncogene, AP-1 transcription factor subunit)
- CCR7 (C-C motif chemokine receptor 7)
- JUN (Jun proto-oncogene, AP-1 transcription factor subunit)
- ATF3 (activating transcription factor 3)
- JUND (JunD proto-oncogene, AP-1 transcription factor subunit)
- IER5 (immediate early response 5)
- PHLDA1 (pleckstrin homology like domain family A member 1)
- EPHA2 (EPH receptor A2)
- PELI1 (pellino E3 ubiquitin protein ligase 1)
- GEM (GTP binding protein overexpressed in skeletal muscle)
- HSPA6 (heat shock protein family A (Hsp70) member 6)
- DKK1 (dickkopf Wnt signaling pathway inhibitor 1)
- MLLT11 (MLLT11 transcription factor 7 cofactor)
- SERTAD2 (SERTA domain containing 2)
- DDIT4 (DNA damage inducible transcript 4)
- SLC7A11 (solute carrier family 7 member 11)
- NRIP1 (nuclear receptor interacting protein 1)
- NR4A2 (nuclear receptor subfamily 4 group A member 2)
- EGR3 (early growth response 3)
- CTH (cystathionine gamma-lyase)
- DUSP5 (dual specificity phosphatase 5)
- TGFBI (transforming growth factor beta induced)
- FBXL12 (F-box and leucine rich repeat protein 12)
- DACT1 (dishevelled binding antagonist of beta catenin 1)
- DNAJA1 (DnaJ heat shock protein family (Hsp40) member A1)
- EGR1 (early growth response 1)
- TIPARP (TCDD inducible poly(ADP-ribose) polymerase)
- DNAJB4 (DnaJ heat shock protein family (Hsp40) member B4)
- KLF4 (KLF transcription factor 4)
- NEAT1 (nuclear paraspeckle assembly transcript 1)
- LDLR (low density lipoprotein receptor)
- KLF2 (KLF transcription factor 2)
- BTG2 (BTG anti-proliferation factor 2)
- DDX3Y (DEAD-box helicase 3 Y-linked)
- SPRR2B (small proline rich protein 2B)
- EGR2 (early growth response 2)
- DNAJB2 (DnaJ heat shock protein family (Hsp40) member B2)
- CTSZ (cathepsin Z)
- CDC42 (cell division cycle 42)
- HSPD1 (heat shock protein family D (Hsp60) member 1)
- DUSP1 (dual specificity phosphatase 1)
- CDKN1A (cyclin dependent kinase inhibitor 1A)
- GADD45B (growth arrest and DNA damage inducible beta)
- MCL1 (MCL1 apoptosis regulator, BCL2 family member)
- HBEGF (heparin binding EGF like growth factor)
- FOSB (FosB proto-oncogene, AP-1 transcription factor subunit)
- MAFF (MAF bZIP transcription factor F)
- GATA3 (GATA binding protein 3)
- NR4A1 (nuclear receptor subfamily 4 group A member 1)
- RGS1 (regulator of G protein signaling 1)
- CHORDC1 (cysteine and histidine rich domain containing 1)
- SERPINH1 (serpin family H member 1)
- TSC22D3 (TSC22 domain family member 3)
- RHOB (ras homolog family member B)
- CCN1 (cellular communication network factor 1)
- FOSL1 (FOS like 1, AP-1 transcription factor subunit)
- DNAJB1 (DnaJ heat shock protein family (Hsp40) member B1)
- JMJD6 (jumonji domain containing 6, arginine demethylase and lysine hydroxylase)
- IFI6 (interferon alpha inducible protein 6)
- CDC42SE1 (CDC42 small effector 1)
- NR4A3 (nuclear receptor subfamily 4 group A member 3)
- CHIC2 (cysteine rich hydrophobic domain 2)
- TRIB1 (tribbles pseudokinase 1)

Down-regulated or lower (48):
- PROS1 (protein S)
- NFKBIA (NFKB inhibitor alpha)
- KANK1 (KN motif and ankyrin repeat domains 1)
- TARBP1 (tRNA guanosine 2 -O-methyltransferase TARBP1)
- LITAF (lipopolysaccharide induced TNF factor)
- GPX3 (glutathione peroxidase 3)
- CPE (carboxypeptidase E)
- C3 (complement C3)
- ACYP2 (acylphosphatase 2)
- CAV1 (caveolin 1)
- LMO3 (LIM domain only 3)
- SOD2 (superoxide dismutase 2)
- NAV2 (neuron navigator 2)
- PEG10 (paternally expressed 10)
- LYPLA1 (lysophospholipase 1)
- SLC39A8 (solute carrier family 39 member 8)
- SDC2 (syndecan 2)
- CXCL10 (C-X-C motif chemokine ligand 10)
- CXCL9 (C-X-C motif chemokine ligand 9)
- SORL1 (sortilin related receptor 1)
- CCL5 (C-C motif chemokine ligand 5)
- ERAP2 (endoplasmic reticulum aminopeptidase 2)
- KAZN (kazrin, periplakin interacting protein)
- SPARC (secreted protein acidic and cysteine rich)
- AKAP1 (A-kinase anchoring protein 1)
- NPDC1 (neural proliferation, differentiation and control 1)
- DNAJA3 (DnaJ heat shock protein family (Hsp40) member A3)
- CA12 (carbonic anhydrase 12)
- APLP2 (amyloid beta precursor like protein 2)
- ABAT (4-aminobutyrate aminotransferase)
- CD93 (CD93 molecule)
- GPRC5B (G protein-coupled receptor class C group 5 member B)
- PSMB9 (proteasome 20S subunit beta 9)
- SRM (spermidine synthase)
- TNS3 (tensin 3)
- CX3CL1 (C-X3-C motif chemokine ligand 1)
- ARHGDIB (Rho GDP dissociation inhibitor beta)
- NR2F2 (nuclear receptor subfamily 2 group F member 2)
- FAM3C (FAM3 metabolism regulating signaling molecule C)
- TARP (TCR gamma alternate reading frame protein)
- SLC26A2 (solute carrier family 26 member 2)
- HES1 (hes family bHLH transcription factor 1)
- CAMK2N1 (calcium/calmodulin dependent protein kinase II inhibitor 1)
- NIBAN1 (niban apoptosis regulator 1)
- CD9 (CD9 molecule)
- LRIG1 (leucine rich repeats and immunoglobulin like domains 1)
- FARP1 (FERM, ARH/RhoGEF and pleckstrin domain protein 1)
- HMGN4 (high mobility group nucleosomal binding domain 4)
